# Oxyphenonium

Organism: Homo sapiens
Source: Enrichr library LINCS L1000 Chem Pert Consensus Sigs
Set type: genes differentially expressed after treatment with a drug or compound
Resource: https://maayanlab.cloud/sigcom-lincs/#/Download

Up-regulated or higher (247):
SCGB2A1, CS, NME4, KDR, PEG3, HSPB6, ISOC1, GBE1, TSPAN5, ELANE, SMC1A, VAT1, ANGPT2, DYNLT3, APOL3, PBX3, CTSG, STRAP, EPS8, RNASE3, NLRP2, KCNN2, CES1, GMPR, NR2F2,
HIGD2A, PLAC8, WBP11, FGF9, MGP, CUL3, TMEM204, HEBP2, PTGER3, CSTA, JAG1, ADA, BCLAF1, ABCG2, MATN2, EYA2, FN1, FABP6, ATP2B4, CD164, FCER1G, ISYNA1, LGALS3, GSPT1, COBLL1,
CLEC11A, TOR1AIP1, TMX4, HOXC6, CRYBG1, HSPB7, HOXB7, ACSL1, HOXB2, ZNF185, MMP9, CTSH, ATXN7L3B, PACSIN3, MAGED1, NID1, ATRN, EGFL6, TLE4, LYZ, S100A10, DGKA, POLG2, CD200, GPNMB,
GSTA1, PCNA, HLA-DRB1, STEAP1, LEF1, SRSF6, USP3, ANXA1, STAR, CIAO3, UXS1, SLC2A3, NPM1, TNNC1, ELOVL5, LCP1, ATP10D, SLC47A1, CYFIP1, ZNF266, SCYL3, EMP3, SERPINA1, ARHGAP17, CST3,
BEX1, ANAPC13, GABRP, GTPBP8, CTSB, ARID1A, LMO2, CDC50A, TLN1, FGG, RIPK4, ARF3, ROBO1, RFTN1, ALDH1A1, APOA2, NUDT4, TGFB1I1, GPR87, AHSG, MEIS2, CYP27B1, LZTS3, GRAMD1C, STXBP6,
TCIRG1, TMEM230, ESYT1, MAGEA6, VPS16, CD99, STAT6, CHIT1, NT5E, YME1L1, FLT1, RORA, MAGEA3, QPCT, ITGB7, SPRED2, SERINC5, HBD, OSR2, ERVMER34-1, PAN2, KDM6A, SLC7A7, CD74, OBSL1,
COL5A2, SNRPB, MMP12, CDC42, COLEC11, MICALL1, MPO, GSDME, IGSF3, IGFBP2, RBMX, MT2A, ATP1B3, RAD23B, MSLN, TP53I3, LPAR6, C2CD2, RARRES1, CALM3, MRPL33, FKBP10, UQCRFS1, SCGB1D2, NELL2,
MKNK1, MAGEA12, SRSF7, TBX3, CLC, SPARC, PLN, IL33, MEIS1, C7, IARS2, HGF, NOTCH3, CA3, COQ8A, TRIB2, ASRGL1, SERPINA5, GRB14, CDC42SE1, PRAME, SERPINB7, ESR1, RBM34, PLEK2,
MORF4L1, FAM111A, MSMB, PLOD2, AZU1, COL1A2, MAGEA4, OVGP1, SFRP1, NUP133, TFRC, MSX1, FLRT3, NCF2, APOB, S100A7, SLC38A2, ALDH1A2, FASTKD5, GPC3, LIMS1, SPRY1, SMAD1, WFDC2, DMD,
S100A9, SRC, PLCB1, STAG3, CLTC, GNS, PVALB, FILIP1L, G3BP1, SINHCAF, RNASE2, SRP9, LAIR1, NPTX2, LDHB, ZNF467, ADH5, DHRS3, S100A8, KMO, HOXB6, CDKN1B

Down-regulated or lower (247):
SDC1, ZNF160, VDAC1, CLDN7, IFI27, KLF6, ICAM2, EVI2A, C1QA, SIPA1L1, FCGBP, ALDH2, GJA1, S100A2, IGFBP4, NMU, ACKR1, FAM107A, EGR3, TAC1, ZNF721, STK39, CLDN4, DDIT4, BAG1,
RHOB, SATB2, C3, LPCAT1, CRIP2, GREM1, CHPT1, SLC16A6, LIF, SLA, IGFBP6, FRZB, PPP1R3C, MSRB2, TMEM176B, HSD17B2, TBC1D31, RELB, PDZK1, FXYD6, IFIT2, TFPI, MTRR, KAZN, ZNF84,
FABP4, GAS6, TSPAN13, BHLHE41, OAS1, SLC39A8, SOWAHC, MBOAT2, ADAMTS5, AQP3, JCHAIN, HOMER1, ZCCHC24, NTRK2, FKBP11, MRPS16, CHRDL1, KRT17, TOX, NDUFV1, PSD3, ZSCAN18, MALL, EPN2, ALDH8A1,
ACAA2, RPA3, RGS1, ZNF329, TM4SF1, CCNA1, WEE1, IFIT1, CEACAM6, PDE10A, FBXW12, SKAP2, PNMA2, HNMT, RPS4Y1, OTULINL, NMRK1, ATP9A, PTHLH, HMGCS1, CXCL8, AQP1, LPAR1, TGFA, CX3CR1,
MANF, CLDN3, INHBA, FUT8, KLF4, MRPS30, CX3CL1, C1QB, KDM5D, INTS6, GEM, TPD52, GPX2, FGFR4, GPSM2, ATP8A1, MARCKS, SLC4A4, CD59, CXCL5, NNMT, LYPLA1, ANKRD28, CRY1, FABP5,
TFF3, MMP7, ZNF468, ADO, DUSP5, DDIT3, DCLK1, CYP1B1, DCK, CGRRF1, AOC1, SLC26A3, GPR88, LEPR, KRCC1, VPS28, AMACR, MTERF3, ABCA2, ZIC1, TUBA4A, CCL18, HMOX1, KRT7, PROM1,
NBL1, PRKACB, DEFB1, EGR2, SLC1A1, ADIRF, PTX3, AKR1C3, IGFBP1, NPAS2, BASP1, VCAM1, CHEK1, CYBA, GMDS, RSAD2, COMP, PFKL, TNFAIP6, SRD5A1, UBE3B, DOCK4, SCG5, IL17RB, LIMCH1,
CXCL6, CRYAB, ZNF217, MAOA, LSM8, KRT20, TSPAN3, PRR5L, TXNDC9, SCUBE2, IFI44L, TRIO, EHF, CRK, PLPP2, CDH6, CLU, CHN2, CDK17, PLEKHM1, ULK2, PTPRD, ISG15, RAB40B, JPT1,
CH25H, IFIT3, CLEC3B, HMGCS2, MYCN, EXOC5, CLGN, PWP1, SRGN, PAPSS2, IMPA2, KCNJ15, NAB1, GPM6B, SLC25A11, ID1, CXCL14, PDE2A, KRT19, PCSK1N, HSPA13, ARPP21, TRPS1, PCDH17, TFPI2,
MCL1, CASP2, SCRG1, FBXO11, SEL1L3, OASL, TSKU, CXCL1, MGLL, NEBL, ALDH1A3, IKZF1, HERC5, KRT8, MED7, MAP7, TSC22D1, PPARG, PTPRN2, IFRD1, CCL13, ASS1
